Organism: Homo sapiens
Source: Harmonizome dataset LINCS L1000 CMAP Chemical Perturbation Consensus Signatures
Set type: small molecule perturbation
Association: gene-small molecule associations by differential expression of gene following small molecule perturbation
Measurement: gene expression by L1000 assay

Increased expression (252):
LRPAP1, NUCB2, FDFT1, GLRX, HTATSF1, RUVBL1, NUP88, VPS26A, H2BC5, TMCO1, PYCR1, BLCAP, NENF, PGRMC1, SPATA6L, SLC35B1, RPLP0, MTHFD2, GPR75, UBE2C, PCMT1, EZH1, ANAPC5, CSNK2A2, STMN1,
EFHD1, ICAM4, UNC5C, PRDX4, CD180, PNP, HAND1, HSD17B10, PIP, HLA-DOB, UBE4A, POP4, TPM1, ARSD, CHRNB4, NAGA, UBE2A, TBPL1, LAMP2, COPB1, ME1, SIGLEC6, PTTG1IP, CST6, PHB1,
GP2, TBX19, MYCN, TMED10, PTPN2, HCP5, EIF4G2, NBR1, PDIA6, MRAP, CIITA, PROP1, CA5B, SYBU, EPRS1, ADCYAP1R1, TLR2, MYL12A, GFI1, RNMT, UXT, TOMM20, TFCP2L1, ELP3, ZXDC,
MAN2B2, AMPD1, PPP1CC, RPS6KA2, DPYSL2, EIF4A2, RPL30, MBD1, HOXA1, LMAN2, MAP1A, EIF1, CNGB3, PIGT, PEX7, HLA-C, TBCB, MPPE1, MAB21L2, HLA-F, IRAG2, MYH6, C22orf31, SNX19, SEL1L,
HMBOX1, CTR9, RPS27, MON1B, SPCS1, CD22, OVGP1, DHX8, SERINC1, PARD6B, STEAP3, IL16, FAM163A, PRSS12, YWHAB, NSF, ABCA11P, EXD2, L3MBTL1, RBPJL, MLEC, RPAP3, REPS2, IL37, CALCOCO2,
CXCL13, EXT2, KCNS3, FN3KRP, ANK3, SYNE3, ARCN1, ATP1B1, HLA-DQB2, CD19, PLCG2, ITM2A, PAPSS1, HRC, NFE2L1, HSD17B3, LRRC37A3, UFC1, POU3F4, PPIE, TENT5A, DCTN3, BTN2A2, CMKLR1, PROM1,
PDCD2, COPS3, CELP, PDIA4, TTC13, CBX1, CTAG2, F8, ACO2, CTCF, ELOVL5, PLCB4, H2BC9, KIF2C, CD46, SARAF, IVNS1ABP, BNIP3L, HPS5, HACD2, RPS4X, RNF125, MYH4, SMPD1, RPS5,
CR2, PPIEL, TM2D1, POM121L2, TOB1, EMC7, PPT1, UAP1, PTPRR, ARF1, MAP2K6, STAT4, PLEKHA8P1, ACTN2, HLA-B, ZMYM5, SMIM14, CNGA1, NAALAD2, TRO, MFAP3L, MBL1P, MYOZ2, ZNF451, TFIP11,
PSMG2, OPN1SW, MCCC1, CSE1L, DDX1, TMEM97, MOB1A, CDK1, GNAT2, CLN8, TP53BP2, PSEN2, SKAP2, DERL1, SPINT2, RALBP1, UBR2, HDAC6, KIFAP3, STX3, CNPY3, SREBF2, PLEKHS1, AGMAT, H2AP,
MCM2, SPAG9, KHDC4, NAIP, IL3RA, GORASP2, ATP6AP2, SLC4A1AP, VKORC1, HAND2-AS1, GCH1, SYPL1, RNF38, PRKCB, PREP, MICA, COL8A2, CDC14A, NHS, CLEC3B, ACSL5, GNAT3, KLHL29, RNASET2, ADCY7,
PHOX2B, TDRD1

Decreased expression (235):
EPHB4, SNRPF, ATF5, AGRN, ZNF512B, DIO2, VEGFB, CANT1, PKIG, ATP5F1D, SFN, KRT6A, PKP3, ALKBH4, PHB2, MRPS2, LY6D, RXRA, CIAPIN1, KDM4B, FAM53B, MBOAT7, SPRR1B, MZT2A, CD320,
COPS7A, MUC3A, RHOB, PGM5, RHOF, PDE8B, IL1RN, MYO5A, PAXIP1, SPHK1, ELOVL2, AMD1, ZNF444, PIEZO1, BASP1, ARHGAP6, NR2F6, HIRA, SFMBT1, PRKAR1B, KIFC3, JMJD7, TRAPPC14, NUDT7, BTBD2,
NXN, MRPL46, EPS15L1, HTR1D, MLF2, NOP14, INAVA, APRT, RANBP3, POLR2E, ARMC9, NELL1, KRT85, TIMM13, MTG1, PPCDC, PLEKHA5, TYRO3, FPR2, TGFB1I1, IL22, WDR82, INHA, ZFYVE9, GM2A,
NCAN, RAB23, NRSN2, KCTD15, PLEKHM2, BMP8A, ZNF219, TAF6, THSD4, ARHGEF38, CDC42BPB, COA7, SCAND1, TBL1X, GLI1, PUS7, RAB11FIP3, LAD1, ETV4, ADM2, PDXK, KLK13, KCNN2, S100A11, CAMK2N1,
FBXL7, GDF9, KCNJ6, VDAC1, PFN1, SETD1A, ABL1, BRWD1, CRLF2, DDIT3, MEX3D, GRINA, PA2G4, EPN2, IFIT2, SRPK2, NR2F1, ANKRD26, ABCA2, CORO7, AKR7A2, TRIM17, MST1, ZNF282, TLE5,
ABCA1, PLIN2, TNPO2, NECTIN3, PRKAR2A, GPR137, PFAS, ZNF148, EGFL7, SNHG20, GRM1, SLC7A4, OLIG2, AJAP1, UAP1L1, NCS1, DVL1, NQO1, CHMP4A, SIPA1L3, MGRN1, FGFBP1, SBF1, RMND5B, CDC45,
KRT6B, DALRD3, ZCCHC2, POP7, RNF208, GNA12, CAPZB, TFAP4, PPRC1, LRFN4, CCDC86, LAMA5, MLH3, KLC2, BICRA, BMAL2, ZNF134, FLNA, SLC47A1, ENTR1, SLC66A2, PEX26, SNAPC4, ZNF692, AFP,
TRMT61A, PARP8, MARCKSL1, CACTIN, LIPE, TSPAN4, PTPA, SRCAP, ERF, TTC9, ALDH4A1, SHARPIN, NUAK1, APOM, PGLS, IL13, CEP170B, CFAP410, FOXN1, TLE2, ASGR1, VAV2, MRGBP, FGFR3, NSMF,
ARMCX4, METTL1, NUP85, MSC, KCNAB1, CCDC51, AURKAIP1, MRPS11, COQ4, AKAP13, B4GALT2, MED9, ADORA1, TBC1D10B, CEP72, MLST8, LSM4, TFDP1, CAPN15, CAPN10, RNF121, PLA2G7, RNF115, COL4A2, NUFIP1,
SKI, NLGN3, PAH, PBX1, MGST2, RNF126, URB1, ORAI2, FAM110D, SNCAIP

Gene list: BRD-K06243138
